# MTREX

Organism: Homo sapiens
Source: CM4AI KOLF21J CRISPRi Gene Perturbation Atlas, Harmonizome

Up-regulated genes (230):
SLC6A13, PCDHGB5, KLHL20, GNLY, H3C13, PTH, TMEM179, ACRBP, NPIPB8, SFXN3, TTBK1, IL19, CYTIP, NPY, ASMT, SLC22A16, ZC3H11D, TNFRSF1B, COLGALT2, FMO3, TNNI1, RASGRP3, ADAMTS9, CCDC178, ELFN2,
SP100, C11orf87, DMRTC1B, SLC26A9, CXCR4, CALCA, PPP1R14C, CASZ1, KDM7A, GRM2, CYB561, RIMKLB, P4HA3, EMILIN3, PMPCB, ZNF835, YY2, GRAPL, PLCD1, FBLN7, SFXN1, SLC22A14, PTGER1, GPLD1, NRIP1,
NCBP2, PLCB2, PTPN22, NR4A1, DLL1, LAT2, CD200R1, NPIPA8, ADRB1, IRX5, SLX4IP, MAGEB1, MYH7, FAM133A, MYPN, APBB1IP, ALPK2, RAB44, MIOX, KLK13, CCDC24, SEPTIN14, BHMT, CDHR3, MROH5,
KIF15, PDE1A, FKBP6, ADGRD1, MB, TEKT5, SGCG, CCDC34, IGDCC3, FAM186B, CAMK2N1, APLNR, TMC8, ADRA2B, CPSF4L, RAPSN, LRRD1, OLFML1, LY6S, PRDM6, MLC1, INAFM1, CITED1, ACADS, INSM1,
HLA-DMB, GRXCR1, ZNF99, AHSG, CHRDL2, CCL25, C1orf202, CRTC2, SELPLG, RSPH10B, ANP32E, IMPG2, MUC5B, FAM131C, LY86, LINGO2, CKM, TRPV5, LRRC45, FABP12, CYSRT1, OR4N2, ABCA4, SLC25A43, ANKS4B,
TAS2R19, S1PR5, OVOL1, ASCL5, ROCK2, SIGLEC15, SPX, USH1G, SERPINB2, CMTM2, GTF2A1L, GYPB, IGSF6, SLC28A2, VSIG10L2, IER5L, NIM1K, ARRDC2, THEMIS, APOB, UTS2B, ANGPTL7, FXYD2, REP15, KIAA2012,
LRRK2, IGFBP7, CLCNKB, UNC45B, IMPA1, CENPT, HGF, ARL5C, GLRA3, NPSR1, LECT2, DCT, PCDHGB2, MRC1, STRN, C3orf22, CHRND, PCDHA6, MUL1, PTPRH, NTRK2, RAB19, SLC38A3, SKAP1, ZBTB26,
AIF1, AKR1B15, CST11, FGF16, COL12A1, CFAP141, SLC24A4, UGGT2, NPFFR1, MEIKIN, CCDC194, FUT9, NLRP14, SLFN14, KISS1, LRTM3, PIWIL2, TMEM100, SAMD7, GAGE10, ENTHD1, ACSS1, TGM4, LEF1, SUCLG2,
CCDC158, COPB2, IGFL4, TICAM2, FAM133B, PHOX2A, TNR, GABRR2, FAM107A, MGAM2, CDC42EP5, PRODH, GNAT2, DNAJB7, TLE6, PIK3C2G, PODNL1, HRC, CXCL16, SPON1, GALNT9, AKR7L, S1PR1, SCNN1G, BCKDK,
CSMD3, MAN2A2, NYX, SLCO2B1, MYCL
